# WDR36

Organism: Homo sapiens
Source: CM4AI KOLF21J CRISPRi Gene Perturbation Atlas, Harmonizome

Up-regulated genes (409):
AAAS, ABCC10, ABI3BP, ABLIM2, ACE, ACTR8, ADAM33, ADAP2, ADPRHL1, AFAP1L1, AGMO, AK1, AKTIP, AMOT, AMPH, ANKAR, ANKRD49, APOBEC4, ARFIP2, ARL4C, ARRB1, ARRDC4, ARSD, ARV1, ATAT1,
ATG16L2, ATP4A, ATP6V0E1, AZU1, B3GALNT1, BAMBI, BCL2L11, BICDL2, BOC, BRD3OS, BRF2, BSG, C11orf65, C11orf96, C12orf42, C16orf86, C17orf114, C1D, C1orf216, C1QTNF2, C2CD4D, C3, C5orf63, C7orf78, CABP1,
CACNG4, CAMK4, CATSPERE, CAV2, CCDC184, CCNE2, CCNI, CCT6A, CD96, CDA, CDRT4, CDX4, CEBPD, CENPVL3, CFAP53, CFTR, CHADL, CHDH, CINP, CLEC4C, CLEC5A, CMYA5, CNBD1, CNNM1, CNR1,
COL10A1, COLQ, CPB2, CPED1, CPT1B, CRTC2, CTNNAL1, CYP4V2, DBR1, DCTN4, DCUN1D3, DDX60, DECR2, DGUOK, DNAJA2, DNLZ, DPPA5, DROSHA, DUSP10, DUSP18, DVL2, DYRK4, EBF4, EEF1D, EFCAB6,
EGLN3, ELP4, ELP5, EPHA3, ERN1, FAM117B, FAM120A, FAM149B1, FAM184B, FAM209A, FAM219B, FAM229A, FAM86B1, FBLN7, FBXL12, FBXL14, FBXO15, FBXW5, FER1L5, FGF23, FGFRL1, FIZ1, FLRT3, FRZB, FSBP,
FSCN3, FXR2, GABARAPL1, GABPB2, GABRE, GALR1, GARIN1B, GAS6, GEMIN4, GHDC, GLRX2, GNE, GNG5, GPATCH1, GPC3, GPX2, GRID1, GRM2, H2AC16, H2AC4, HCFC2, HCLS1, HEPHL1, HID1, HNMT,
HPDL, HSD17B7, HTR3B, HUWE1, IKBKE, IMPG2, IQCE, IQCJ, IRF1, IRF2BP1, ISM1, ITGA9, JCAD, JMJD6, KANK1, KCNC3, KCNG2, KCNMB3, KCNN1, KCTD5, KHK, KIAA0040, KIFC3, KLC4, KLK10,
KNDC1, KREMEN2, LAYN, LCP2, LGI2, LIN54, LIN7C, LRFN3, LRRC3B, LRRC69, LRRK1, LYPD3, MAGEC3, MAOB, MAPK14, MARCHF1, MATK, MBD1, MEAK7, MED17, MEGF6, METTL1, METTL26, MGAT4A, MGST1,
MMP11, MMP26, MPG, MRC1, MRPL24, MSANTD7, MTCL3, MTFP1, MTMR14, MTMR6, MTREX, MXRA5, MYH3, MYO16, MYO18B, MYOF, MYOZ1, NAA25, NAB2, NANP, NAP1L3, NAXD, NBPF14, NCOA5, NET1,
NFS1, NGB, NICN1, NINJ2, NLRP12, NMNAT1, NOL12, NPIPB15, NPIPB2, NPIPB8, NPPC, NPR1, NPY1R, NT5E, NTS, NUDT2, OBI1, OR1F1, OR2L5, ORAI2, ORMDL2, OTUD3, OVCH2, P4HB, PARP9,
PDCD6IP, PFN1, PHKG2, PIEZO1, PIGB, PIGBOS1, PIGC, PIGH, PIGM, PINLYP, PKNOX2, PKP1, PLA2G4B, PLA2G6, PLPPR4, PLXDC1, PMPCA, PNCK, PNMA3, PNPLA7, POGLUT2, PPIL6, PPP1R18, PRIMPOL, PROS1,
PRR3, PRRG2, PRSS27, PTCH2, PTDSS1, PTPRB, RAB20, RAB27A, RABL2A, RAMP1, RASSF9, RCE1, RERG, RFX2, RGPD8, RNASEL, RNF6, RNPC3, RNPEP, RPE, RPL14, RPL28, RPL30, RPL32, RPL35A,
RPL8, RPS15, RPS25, RPUSD1, RSPH9, RTL5, RTN4R, RUMY1, SAMD14, SARS2, SCLT1, SCRN2, SEC61A1, SETD1A, SHLD1, SLA2, SLC15A2, SLC22A3, SLC22A31, SLC25A6, SLC29A2, SLC29A4, SLC35A2, SLC35E4, SLC3A1,
SLC44A3, SLC5A12, SLITRK4, SMUG1, SMYD4, SOX10, SPATA24, SPDYE10, SPINK8, SRPX, SRSF9, STK38, STX1A, SUN2, SUSD2, SYT16, TANGO2, TBC1D8B, TBL2, TESMIN, TEX14, TFAP2E, THY1, TIGD1, TIPARP,
TLDC2, TMEM127, TMEM132E, TMEM14C, TMEM186, TMEM8B, TMPRSS11D, TMSB10, TMUB1, TNS1, TPK1, TRAFD1, TRIB1, TRIM52, TRMT10A, TTLL6, TXN, UBA7, UBALD1, UBALD2, UCKL1, UFSP1, UQCRC1, USP38, UTRN,
VDR, VEGFC, VMA22, VPS33A, VPS53, VSIG10L, WASHC3, WDR25, WHAMM, WNT3, WNT5B, XKR9, YAF2, ZBBX, ZBTB43, ZMYND12, ZNF165, ZNF213, ZNF225, ZNF32, ZNF326, ZNF382, ZNF394, ZNF454, ZNF469,
ZNF501, ZNF543, ZNF549, ZNF610, ZNF630, ZNF699, ZNF8, ZSCAN23, ZSCAN31
